Organism: Homo sapiens
Source: Harmonizome dataset LINCS L1000 CMAP Chemical Perturbation Consensus Signatures
Set type: small molecule perturbation
Association: gene-small molecule associations by differential expression of gene following small molecule perturbation
Measurement: gene expression by L1000 assay

Increased expression (18):
- MEF2C (myocyte enhancer factor 2C)
- ITGA7 (integrin subunit alpha 7)
- CACNA1H (calcium voltage-gated channel subunit alpha1 H)
- PPP1R1A (protein phosphatase 1 regulatory inhibitor subunit 1A)
- EFR3B (EFR3 homolog B)
- CHRM4 (cholinergic receptor muscarinic 4)
- SEC62 (SEC62 preprotein translocation factor)
- DHDDS (dehydrodolichyl diphosphate synthase subunit)
- CHRDL1 (chordin like 1)
- AOC3 (amine oxidase copper containing 3)
- ST8SIA5 (ST8 alpha-N-acetyl-neuraminide alpha-2,8-sialyltransferase 5)
- TNS1 (tensin 1)
- PTPRB (protein tyrosine phosphatase receptor type B)
- NPTXR (neuronal pentraxin receptor)
- RPS4Y1 (ribosomal protein S4 Y-linked 1)
- PPP1R16B (protein phosphatase 1 regulatory subunit 16B)
- ZNF280B (zinc finger protein 280B)
- SMTN (smoothelin)

Decreased expression (8):
- NR2F6 (nuclear receptor subfamily 2 group F member 6)
- OCEL1 (occludin/ELL domain containing 1)
- AQP4 (aquaporin 4)
- ID4 (inhibitor of DNA binding 4)
- DLG5 (discs large MAGUK scaffold protein 5)
- TSEN2 (tRNA splicing endonuclease subunit 2)
- BTBD3 (BTB domain containing 3)
- BDKRB1 (bradykinin receptor B1)

Set: BRD-K65617968
